Organism: Homo sapiens
Source: Harmonizome dataset LINCS L1000 CMAP Signatures of Differentially Expressed Genes for Small Molecules
Set type: small molecule perturbation
Association: gene-small molecule associations by differential expression of gene following small molecule perturbation
Measurement: gene expression by L1000 assay

Increased expression (101):
- 1060P11.3
- ABCA1 (ATP binding cassette subfamily A member 1)
- AKAP12 (A-kinase anchoring protein 12)
- AKR1C2 (aldo-keto reductase family 1 member C2)
- ANXA1 (annexin A1)
- APOD (apolipoprotein D)
- ASPH (aspartate beta-hydroxylase)
- ATF4 (activating transcription factor 4)
- AXL (AXL receptor tyrosine kinase)
- BDH1 (3-hydroxybutyrate dehydrogenase 1)
- BHLHE41 (basic helix-loop-helix family member e41)
- C1orf115 (chromosome 1 open reading frame 115)
- C1RL (complement C1r subcomponent like)
- CCN1 (cellular communication network factor 1)
- CCN2 (cellular communication network factor 2)
- CCNG2 (cyclin G2)
- CD55 (CD55 molecule (Cromer blood group))
- CDC42BPA (CDC42 binding protein kinase alpha)
- CDK5RAP3 (CDK5 regulatory subunit associated protein 3)
- CFB (complement factor B)
- CLDN10 (claudin 10)
- CLEC2B (C-type lectin domain family 2 member B)
- CSNK2A2 (casein kinase 2 alpha 2)
- DAB2 (DAB adaptor protein 2)
- DCUN1D4 (defective in cullin neddylation 1 domain containing 4)
- DEPP1 (DEPP autophagy regulator 1)
- DUSP6 (dual specificity phosphatase 6)
- EGR1 (early growth response 1)
- EIF3D (eukaryotic translation initiation factor 3 subunit D)
- ENO2 (enolase 2)
- ENTPD4 (ectonucleoside triphosphate diphosphohydrolase 4)
- EPAS1 (endothelial PAS domain protein 1)
- ERBB3 (erb-b2 receptor tyrosine kinase 3)
- FAM107A (family with sequence similarity 107 member A)
- FAXDC2 (fatty acid hydroxylase domain containing 2)
- FMO3 (flavin containing dimethylaniline monoxygenase 3)
- FST (follistatin)
- GLUL (glutamate-ammonia ligase)
- GPX3 (glutathione peroxidase 3)
- GREM1 (gremlin 1, DAN family BMP antagonist)
- H1-0 (H1.0 linker histone)
- H2AC6 (H2A clustered histone 6)
- HSD17B11 (hydroxysteroid 17-beta dehydrogenase 11)
- IGFBP1 (insulin like growth factor binding protein 1)
- INPP1 (inositol polyphosphate-1-phosphatase)
- IRS2 (insulin receptor substrate 2)
- JOSD1 (Josephin domain containing 1)
- KCNMA1 (potassium calcium-activated channel subfamily M alpha 1)
- KLHL24 (kelch like family member 24)
- KRT23 (keratin 23)
- LCN2 (lipocalin 2)
- LEPR (leptin receptor)
- LETMD1 (LETM1 domain containing 1)
- LGALS8 (galectin 8)
- LTBP3 (latent transforming growth factor beta binding protein 3)
- MAFF (MAF bZIP transcription factor F)
- MAP1LC3B (microtubule associated protein 1 light chain 3 beta)
- MAP4K3 (mitogen-activated protein kinase kinase kinase kinase 3)
- MBNL1 (muscleblind like splicing regulator 1)
- MTUS1 (microtubule associated scaffold protein 1)
- MVP (major vault protein)
- N4BP2L2 (NEDD4 binding protein 2 like 2)
- NPDC1 (neural proliferation, differentiation and control 1)
- NT5E (5'-nucleotidase ecto)
- P4HTM (prolyl 4-hydroxylase, transmembrane)
- PAM (peptidylglycine alpha-amidating monooxygenase)
- PDLIM5 (PDZ and LIM domain 5)
- PELI2 (pellino E3 ubiquitin protein ligase family member 2)
- PILRB (paired immunoglobin like type 2 receptor beta)
- PLPP3 (phospholipid phosphatase 3)
- POLD4 (DNA polymerase delta 4, accessory subunit)
- POLR1D (RNA polymerase I and III subunit D)
- RARRES1 (retinoic acid receptor responder 1)
- RB1CC1 (RB1 inducible coiled-coil 1)
- RGCC (regulator of cell cycle)
- RGS16 (regulator of G protein signaling 16)
- RND3 (Rho family GTPase 3)
- SAT1 (spermidine/spermine N1-acetyltransferase 1)
- SEMA3C (semaphorin 3C)
- SERINC3 (serine incorporator 3)
- SLC38A2 (solute carrier family 38 member 2)
- SPATA20 (spermatogenesis associated 20)
- SPINT1 (serine peptidase inhibitor, Kunitz type 1)
- SPTBN1 (spectrin beta, non-erythrocytic 1)
- SQSTM1 (sequestosome 1)
- SULT1A1 (sulfotransferase family 1A member 1)
- TCF7L2 (transcription factor 7 like 2)
- TFPI (tissue factor pathway inhibitor)
- TFPI2 (tissue factor pathway inhibitor 2)
- TGFBR2 (transforming growth factor beta receptor 2)
- TGM2 (transglutaminase 2)
- TIMP3 (TIMP metallopeptidase inhibitor 3)
- TMEM140 (transmembrane protein 140)
- TNFSF10 (TNF superfamily member 10)
- TNS1 (tensin 1)
- TNS3 (tensin 3)
- TSC22D1 (TSC22 domain family member 1)
- TUG1 (taurine up-regulated 1)
- VAT1 (vesicle amine transport 1)
- XIST (X inactive specific transcript)
- ZFPM2 (zinc finger protein, FOG family member 2)

Decreased expression (126):
- KIF20A (kinesin family member 20A)
- PDZK1 (PDZ domain containing 1)
- CDC25A (cell division cycle 25A)
- ZWINT (ZW10 interacting kinetochore protein)
- TNC (tenascin C)
- NETO2 (neuropilin and tolloid like 2)
- CCT2 (chaperonin containing TCP1 subunit 2)
- BIRC5 (baculoviral IAP repeat containing 5)
- CENPF (centromere protein F)
- POLA2 (DNA polymerase alpha 2, accessory subunit)
- FABP5 (fatty acid binding protein 5)
- TYMS (thymidylate synthetase)
- TAGLN (transgelin)
- CDC6 (cell division cycle 6)
- SMC4 (structural maintenance of chromosomes 4)
- CCNE2 (cyclin E2)
- HAT1 (histone acetyltransferase 1)
- CD24 (CD24 molecule)
- STMN1 (stathmin 1)
- BRCA1 (BRCA1 DNA repair associated)
- RPA1 (replication protein A1)
- CDK1 (cyclin dependent kinase 1)
- AURKA (aurora kinase A)
- LMNB1 (lamin B1)
- RACGAP1 (Rac GTPase activating protein 1)
- CDKN2C (cyclin dependent kinase inhibitor 2C)
- TPX2 (TPX2 microtubule nucleation factor)
- GINS2 (GINS complex subunit 2)
- PCLAF (PCNA clamp associated factor)
- SPC25 (SPC25 component of NDC80 kinetochore complex)
- LSM6 (LSM6 homolog, U6 small nuclear RNA and mRNA degradation associated)
- DTL (denticleless E3 ubiquitin protein ligase adapter)
- EIF5A (eukaryotic translation initiation factor 5A)
- PSPH (phosphoserine phosphatase)
- GCH1 (GTP cyclohydrolase 1)
- SKP2 (S-phase kinase associated protein 2)
- KIF18B (kinesin family member 18B)
- CTSV (cathepsin V)
- SFN (stratifin)
- TK1 (thymidine kinase 1)
- KRT14 (keratin 14)
- PXMP2 (peroxisomal membrane protein 2)
- RRM2 (ribonucleotide reductase regulatory subunit M2)
- ASF1B (anti-silencing function 1B histone chaperone)
- NAT1 (N-acetyltransferase 1)
- ID3 (inhibitor of DNA binding 3)
- DDIT4 (DNA damage inducible transcript 4)
- SHCBP1 (SHC binding and spindle associated 1)
- NCAPG2 (non-SMC condensin II complex subunit G2)
- EZH2 (enhancer of zeste 2 polycomb repressive complex 2 subunit)
- SUV39H1 (SUV39H1 histone lysine methyltransferase)
- FANCI (FA complementation group I)
- CDC42 (cell division cycle 42)
- HSPA14 (heat shock protein family A (Hsp70) member 14)
- OIP5 (Opa interacting protein 5)
- DBF4 (DBF4-CDC7 kinase regulatory subunit)
- CCNB2 (cyclin B2)
- S100A10 (S100 calcium binding protein A10)
- CCNA2 (cyclin A2)
- COL1A2 (collagen type I alpha 2 chain)
- CLIC3 (CLIC family member 3)
- PBK (PDZ binding kinase)
- DLGAP5 (DLG associated protein 5)
- COL3A1 (collagen type III alpha 1 chain)
- NREP (neuronal regeneration related protein)
- S100A2 (S100 calcium binding protein A2)
- ID1 (inhibitor of DNA binding 1)
- NPY1R (neuropeptide Y receptor Y1)
- UBE2C (ubiquitin conjugating enzyme E2 C)
- EBP (EBP cholestenol delta-isomerase)
- POLE2 (DNA polymerase epsilon 2, accessory subunit)
- GAL (galanin and GMAP prepropeptide)
- GINS1 (GINS complex subunit 1)
- NUSAP1 (nucleolar and spindle associated protein 1)
- YKT6 (YKT6 vesicular SNARE protein)
- ADI1 (acireductone dioxygenase 1)
- FEN1 (flap structure-specific endonuclease 1)
- UBE2S (ubiquitin conjugating enzyme E2 S)
- BARD1 (BRCA1 associated RING domain 1)
- MCM2 (minichromosome maintenance complex component 2)
- CKS2 (CDC28 protein kinase regulatory subunit 2)
- DEGS1 (delta 4-desaturase, sphingolipid 1)
- HMGB2 (high mobility group box 2)
- LBR (lamin B receptor)
- CDC20 (cell division cycle 20)
- KIF4A (kinesin family member 4A)
- RNASEH2A (ribonuclease H2 subunit A)
- IMPA2 (inositol monophosphatase 2)
- LIG1 (DNA ligase 1)
- CADM1 (cell adhesion molecule 1)
- MCAM (melanoma cell adhesion molecule)
- EIF1AY (eukaryotic translation initiation factor 1A Y-linked)
- RFC3 (replication factor C subunit 3)
- KRT6A (keratin 6A)
- RPA3 (replication protein A3)
- TRIP13 (thyroid hormone receptor interactor 13)
- PSAT1 (phosphoserine aminotransferase 1)
- UNG (uracil DNA glycosylase)
- KRT16 (keratin 16)
- MKI67 (marker of proliferation Ki-67)
- MCM4 (minichromosome maintenance complex component 4)
- MAD2L1 (mitotic arrest deficient 2 like 1)
- HMOX1 (heme oxygenase 1)
- CENPA (centromere protein A)
- CA12 (carbonic anhydrase 12)
- DDX3Y (DEAD-box helicase 3 Y-linked)
- MCM3 (minichromosome maintenance complex component 3)
- CDKN3 (cyclin dependent kinase inhibitor 3)
- COL1A1 (collagen type I alpha 1 chain)
- PTTG1 (PTTG1 regulator of sister chromatid separation, securin)
- SPINK5 (serine peptidase inhibitor Kazal type 5)
- RRM1 (ribonucleotide reductase catalytic subunit M1)
- RAD23B (RAD23 nucleotide excision repair protein B)
- TMEM97 (transmembrane protein 97)
- CETN2 (centrin 2)
- PRC1 (protein regulator of cytokinesis 1)
- TOP2A (DNA topoisomerase II alpha)
- H2AX (H2A.X variant histone)
- CDC7 (cell division cycle 7)
- CA2 (carbonic anhydrase 2)
- MYCBP (MYC binding protein)
- CENPU (centromere protein U)
- MCM10 (minichromosome maintenance 10 replication initiation factor)
- PLK1 (polo like kinase 1)
- S100A7 (S100 calcium binding protein A7)
- SRSF3 (serine and arginine rich splicing factor 3)

Gene list: BRD-K12184916_NVP-BEZ235_HEPG2_24_h_1.11_um
